# CPC013 HT29 6H-BRD-K19166598-10.0

Organism: Homo sapiens
Source: Enrichr library LINCS L1000 Chem Pert
Set type: genes differentially expressed after treatment with a drug or compound
Resource: https://clue.io/

Up-regulated or higher (40):
- DSG2 (desmoglein 2)
- ADH5 (alcohol dehydrogenase 5 (class III), chi polypeptide)
- BATF (basic leucine zipper ATF-like transcription factor)
- CEP76 (centrosomal protein 76)
- REG1CP (regenerating family member 1 gamma, pseudogene)
- NFKBIA (NFKB inhibitor alpha)
- JUN (Jun proto-oncogene, AP-1 transcription factor subunit)
- FSCN1 (fascin actin-bundling protein 1)
- CDH3 (cadherin 3)
- MNAT1 (MNAT1 component of CDK activating kinase)
- SORBS3 (sorbin and SH3 domain containing 3)
- NOTCH1 (notch receptor 1)
- HNF4G (hepatocyte nuclear factor 4 gamma)
- DYNC2LI1 (dynein cytoplasmic 2 light intermediate chain 1)
- CDHR1 (cadherin related family member 1)
- ZNF79 (zinc finger protein 79)
- APOE (apolipoprotein E)
- CARMIL1 (capping protein regulator and myosin 1 linker 1)
- COL8A2 (collagen type VIII alpha 2 chain)
- CRISP1 (cysteine rich secretory protein 1)
- DICER1 (dicer 1, ribonuclease III)
- ZSCAN12 (zinc finger and SCAN domain containing 12)
- CCL25 (C-C motif chemokine ligand 25)
- GYS1 (glycogen synthase 1)
- FAM149B1 (family with sequence similarity 149 member B1)
- ZNHIT3 (zinc finger HIT-type containing 3)
- MAIP1 (matrix AAA peptidase interacting protein 1)
- ABL1 (ABL proto-oncogene 1, non-receptor tyrosine kinase)
- ZNHIT6 (zinc finger HIT-type containing 6)
- ZNF783 (zinc finger protein 783)
- CDC40 (cell division cycle 40)
- ASRGL1 (asparaginase and isoaspartyl peptidase 1)
- ANKRA2 (ankyrin repeat family A member 2)
- BTBD2 (BTB domain containing 2)
- ZNF787 (zinc finger protein 787)
- TRIM13 (tripartite motif containing 13)
- NFIB (nuclear factor I B)
- ATP6V0C (ATPase H+ transporting V0 subunit c)
- COPZ2 (coat protein complex I subunit zeta 2)
- ZNHIT2 (zinc finger HIT-type containing 2)

Down-regulated or lower (9):
- CNOT6 (CCR4-NOT transcription complex subunit 6)
- EID1 (EP300 interacting inhibitor of differentiation 1)
- PDE4DIP (phosphodiesterase 4D interacting protein)
- BBS7 (Bardet-Biedl syndrome 7)
- TRMO (tRNA methyltransferase O)
- BIRC3 (baculoviral IAP repeat containing 3)
- ASPH (aspartate beta-hydroxylase)
- EAF2 (ELL associated factor 2)
- ETF1 (eukaryotic translation termination factor 1)
